Organism: Homo sapiens
Source: Enrichr library LINCS L1000 Chem Pert
Set type: genes differentially expressed after treatment with a drug or compound
Resource: https://clue.io/

Up-regulated or higher (64):
- ADCYAP1 (adenylate cyclase activating polypeptide 1)
- DST (dystonin)
- CCNA2 (cyclin A2)
- GADD45B (growth arrest and DNA damage inducible beta)
- AQP1 (aquaporin 1 (Colton blood group))
- DR1 (down-regulator of transcription 1)
- CRH (corticotropin releasing hormone)
- ADH5 (alcohol dehydrogenase 5 (class III), chi polypeptide)
- SNHG20 (small nucleolar RNA host gene 20)
- ARMC6 (armadillo repeat containing 6)
- ADRA1A (adrenoceptor alpha 1A)
- IGHM (immunoglobulin heavy constant mu)
- SOD2 (superoxide dismutase 2)
- LILRA6 (leukocyte immunoglobulin like receptor A6)
- AP2B1 (adaptor related protein complex 2 subunit beta 1)
- C5 (complement C5)
- COPS8 (COP9 signalosome subunit 8)
- DPM2 (dolichyl-phosphate mannosyltransferase subunit 2, regulatory)
- ANGPT2 (angiopoietin 2)
- IGF1R (insulin like growth factor 1 receptor)
- HNF4A (hepatocyte nuclear factor 4 alpha)
- PLS1 (plastin 1)
- DCUN1D4 (defective in cullin neddylation 1 domain containing 4)
- GAPDH (glyceraldehyde-3-phosphate dehydrogenase)
- CENPC (centromere protein C)
- DIO3 (iodothyronine deiodinase 3)
- CRY2 (cryptochrome circadian regulator 2)
- SIKE1 (suppressor of IKBKE 1)
- TBC1D1 (TBC1 domain family member 1)
- JMJD7 (jumonji domain containing 7)
- PRR5 (proline rich 5)
- GHR (growth hormone receptor)
- PRPF18 (pre-mRNA processing factor 18)
- COLGALT2 (collagen beta(1-O)galactosyltransferase 2)
- GOLGA2 (golgin A2)
- SPIDR (scaffold protein involved in DNA repair)
- CCDC144A (coiled-coil domain containing 144A)
- CNTN1 (contactin 1)
- MELK (maternal embryonic leucine zipper kinase)
- APAF1 (apoptotic peptidase activating factor 1)
- DSG2 (desmoglein 2)
- SLC22A1 (solute carrier family 22 member 1)
- SPINK2 (serine peptidase inhibitor Kazal type 2)
- ZNF586 (zinc finger protein 586)
- PODXL (podocalyxin like)
- CDC42BPA (CDC42 binding protein kinase alpha)
- FERMT2 (FERM domain containing kindlin 2)
- EPN2 (epsin 2)
- CRTC3 (CREB regulated transcription coactivator 3)
- CFH (complement factor H)
- HSPH1 (heat shock protein family H (Hsp110) member 1)
- ATN1 (atrophin 1)
- ABCF2 (ATP binding cassette subfamily F member 2)
- IMPG1 (interphotoreceptor matrix proteoglycan 1)
- GMFB (glia maturation factor beta)
- ABCC6 (ATP binding cassette subfamily C member 6)
- TCF20 (transcription factor 20)
- CCKBR (cholecystokinin B receptor)
- ALG12 (ALG12 alpha-1,6-mannosyltransferase)
- CPNE6 (copine 6)
- DICER1 (dicer 1, ribonuclease III)
- GADD45A (growth arrest and DNA damage inducible alpha)
- IDE (insulin degrading enzyme)
- SYNE2 (spectrin repeat containing nuclear envelope protein 2)

Down-regulated or lower (59):
BMP4 RFC2 RAC2 ARHGAP25 DYRK1B GOLGB1 ATP6V0C ALX3 FAM222B CHD7 CD7 CCND3 NRTN ASMT TRAPPC6A LSM14A PDE4DIP ATAD3A AGK COL4A3 DDR1 PLK1 E2F5 CD3G TMCO1
CCHCR1 OPLAH SMNDC1 IGF2R CISD1 UBE3C LRP10 ICAM1 PCM1 ASGR1 ARL6IP4 MNAT1 ACTB CADM4 TUBB6 BECN1 ATP9A CACNA1I HCG4 SKIC2 KXD1 DKK3 DRD1 ALDOC P2RY14
TMEM97 ARRB2 GPR161 DAXX REX1BD IFNA2 HLA-DRA ARID5B CHCHD7

Gene list: CPC010 MCF7 6H-geldanamycin-10.0
